BRD-K48803730_-666_A375_6.0_h_10.0_um
Homo sapiens, Harmonizome dataset LINCS L1000 CMAP Signatures of Differentially Expressed Genes for Small Molecules

Set type: small molecule perturbation
Association: gene-small molecule associations by differential expression of gene following small molecule perturbation
Measurement: gene expression by L1000 assay

Increased expression (58):
IGFBP5, SCNN1A, IGF1, PRKACB, SMAD3, LGALS1, SNCA, COMP, XIST, NR2F1, CDH1, RHOB, NPTX2, PALLD, ARG2, SERPINB5, NIT1, RGS16, MARCKSL1, KRT18, PTGIS, CXCL14, TMSB15A, KRT8, PKP2,
MMP11, LYZ, TPD52, RGS2, IGFBP2, PLS1, WASF1, ANXA1, OLFM4, ITGA6, 1060P11.3, HBB, MAF, S100A8, TPD52L1, LMO3, CD24, RARRES2, IL1B, GJA1, DDAH1, HYAL1, CSRP1, CRABP2, ADIRF,
ACTG2, CXADR, ZFAND5, CADM1, EIF5A, ALDH1A3, DUSP10, CCDC85B

Decreased expression (16):
CDC25A, CELF2, CHL1, CREB1, DDX3Y, DKC1, HMGA2, IFITM1, KDM5D, LTF, MAFF, RPS4Y1, SFRP1, TLCD3A, TLK2, TNPO1
